Gene list: RBPMS2
Organism: Homo sapiens
Source: Harmonizome dataset CM4AI KOLF21J CRISPRi Gene Perturbation Atlas
Set type: gene perturbation
Association: gene-gene perturbation associations by differential expression of gene A following perturbation of gene B
Measurement: gene expression by RNA-seq
RNA binding protein with multiple splicing 2.  (NCBI Entrez Gene Database, 348093)

Increased expression (251):
LTC4S, PCDHB6, MITF, GPR151, GABBR2, ADTRP, SH2D7, UCP1, KCNJ2, TAL1, TNFAIP3, SUSD2, C5orf63, MUC6, ELAC1, ZNF853, CD5, EGFLAM, NR1H4, JAG2, EXO5, ADAM32, EGFL6, BTC, TRIM10,
RGL4, SFTPB, CHD5, LGALS9, CRYAA, LOC105378220, NMUR1, GPAT2, PNLDC1, TIE1, EMCN, IL23A, TWIST1, SLC37A2, MMP23B, PCDH8, HPGD, USP50, ZSCAN22, ARRDC2, MOGAT3, GLIS1, LGR5, STOML1, B3GNT8,
B3GNT4, GRM2, MEP1B, SMIM47, OPRM1, RHCE, DPP7, STX1A, CEACAM5, ZSCAN31, TMEM196, RAB36, AP1G2, RASD2, ZNF441, UNC93A, SLC7A14, MAP3K4-AS1, SYT15B, GREP1, FYB2, CHCT1, TERB1, ATP5MGL, CFAP119,
LOC112694756, TMEM275, HASPIN, SLC22A1, FAM107A, NR1I2, AGT, IRF4, CCDC13, TLE6, PRB2, SAXO1, CAPN11, FOXD1, PPP2R5B, DDX47, TMEM236, CXCL16, GDF3, OOSP1, PLB1, RGS22, CNTFR, FAM186B, C1QTNF2,
BBS12, IAPP, KCNAB3, HAP1, PLCXD3, FNDC8, MAP3K19, FAM177B, SLC6A12, TRIM50, HCK, SPATA45, PLEKHN1, KCNN4, PPP1R14C, ALS2CL, SFRP5, TIGD3, S100Z, C11orf96, TUBA8, EDN1, NLRC5, CST1, TCEANC,
LYG1, RSPH10B2, KLHL6, CRTAM, KLRB1, SPRED3, CFAP47, RASA4, SPATA16, SERPINB8, KCNA3, CASQ1, TM4SF18, WNT4, FBXO15, PATL2, SYT4, TRIML1, SLC25A34, IGSF10, SPATA9, MSR1, MAP6, ITGB4, GLB1L2,
LSMEM1, RBM20, TPPP2, GSTA2, CSDC2, PFN4, CCDC170, EBF2, ALG10, CARD8, SLITRK3, WBP2NL, PARP15, ZNF648, KCNJ13, APOL2, ITPKA, RTN4RL1, TICAM1, TRAM1L1, OR2H2, RAB7B, C17orf100, PPP1R3D, C17orf78,
NLRP1, RUFY4, LCA5L, OR6B1, DBP, KMO, CD38, ZFP36, PLA2G4A, STK11IP, NPPA, CALCOCO2, EFNB2, DPCD, RALGAPA2, COG7, GARIN1B, CEP295, GRB7, AUH, SHANK2, MYO3B, ZMYND11, PDP1, AKAP5,
CCDC85C, MPPED2, LCAT, TP73, GUCA1A, SLC7A10, ANKRD42-DT, KLHL22, H1-2, ARHGEF19, ATF1, ZNF268, DYNC2I2, MAPK8, NBR1, MB21D2, TGIF2, ZNF276, HPDL, CBX5, SRCAP, SLC5A6, TMEM39A, CDC14A, MICU2,
ITFG2, ANKRD17, SLC12A7, RNF220, DDX11, POLA2, SETD1A, SKP2, ABCF3, NUCLEOLIN, ARID3B, ZNF652, NIPAL1, ZNF219, PRCP, HS3ST2, GTF2IRD1, CRTC2, ZFYVE26, DNAJC25, CACNA2D1, CDC42BPB, COPS9, OTUD3, STEEP1,
PDE3B

Decreased expression (140):
- ZFAND2A (zinc finger AN1-type containing 2A)
- CXCL5 (C-X-C motif chemokine ligand 5)
- EXT2 (exostosin glycosyltransferase 2)
- CYB5R2 (cytochrome b5 reductase 2)
- GLI4 (GLI family zinc finger 4)
- CHP2 (calcineurin like EF-hand protein 2)
- ABHD12B (abhydrolase domain containing 12B)
- DGAT1 (diacylglycerol O-acyltransferase 1)
- GPR137B (G protein-coupled receptor 137B)
- ICOSLG (inducible T cell costimulator ligand)
- CHD9NB (CHD9 neighbor)
- MORN4 (MORN repeat containing 4)
- DNAI4 (dynein axonemal intermediate chain 4)
- GRAMD2B (GRAM domain containing 2B)
- ZNF564 (zinc finger protein 564)
- FERMT1 (FERM domain containing kindlin 1)
- DNAJA4 (DnaJ heat shock protein family (Hsp40) member A4)
- ITGA2B (integrin subunit alpha 2b)
- CD74 (CD74 molecule)
- HSPB8 (heat shock protein family B (small) member 8)
- SH2D3C (SH2 domain containing 3C)
- PROKR2 (prokineticin receptor 2)
- C22orf15 (chromosome 22 open reading frame 15)
- TULP1 (TUB like protein 1)
- SLC5A5 (solute carrier family 5 member 5)
- TDRD7 (tudor domain containing 7)
- CLSTN2 (calsyntenin 2)
- CLDN15 (claudin 15)
- TRIL (TLR4 interactor with leucine rich repeats)
- ADAD2 (adenosine deaminase domain containing 2)
- KCNIP3 (potassium voltage-gated channel interacting protein 3)
- ZNF182 (zinc finger protein 182)
- RET (ret proto-oncogene)
- SCTR (secretin receptor)
- RDH12 (retinol dehydrogenase 12)
- UAP1L1 (UDP-N-acetylglucosamine pyrophosphorylase 1 like 1)
- C7orf78 (chromosome 7 open reading frame 78)
- DKKL1 (dickkopf like acrosomal protein 1)
- CNGB3 (cyclic nucleotide gated channel subunit beta 3)
- CDC42BPG (CDC42 binding protein kinase gamma)
- ITGA11 (integrin subunit alpha 11)
- SPATC1 (spermatogenesis and centriole associated 1)
- NBPF10 (NBPF member 10)
- HTRA2 (HtrA serine peptidase 2)
- SCN1B (sodium voltage-gated channel beta subunit 1)
- ZNF70 (zinc finger protein 70)
- H2BC13 (H2B clustered histone 13)
- OPLAH (5-oxoprolinase, ATP-hydrolysing)
- C2CD4C (C2 calcium dependent domain containing 4C)
- USP27X (ubiquitin specific peptidase 27 X-linked)
- PEBP4 (phosphatidylethanolamine binding protein 4)
- C1QTNF6 (C1q and TNF related 6)
- HDAC10 (histone deacetylase 10)
- FAS (Fas cell surface death receptor)
- IRF9 (interferon regulatory factor 9)
- HSPB6 (heat shock protein family B (small) member 6)
- NLGN3 (neuroligin 3)
- SPAG5 (sperm associated antigen 5)
- TMEM43 (transmembrane protein 43)
- OSBP (oxysterol binding protein)
- AKR7A2 (aldo-keto reductase family 7 member A2)
- ELAVL2 (ELAV like RNA binding protein 2)
- ZNF426 (zinc finger protein 426)
- THNSL1 (threonine synthase like 1)
- P4HA1 (prolyl 4-hydroxylase subunit alpha 1)
- ARHGEF17 (Rho guanine nucleotide exchange factor 17)
- PSMG1 (proteasome assembly chaperone 1)
- DPPA5 (developmental pluripotency associated 5)
- SLITRK4 (SLIT and NTRK like family member 4)
- ANGPTL1 (angiopoietin like 1)
- TNK2 (tyrosine kinase non receptor 2)
- KCNQ1 (potassium voltage-gated channel subfamily Q member 1)
- CD83 (CD83 molecule)
- CHRNE (cholinergic receptor nicotinic epsilon subunit)
- LRRC4B (leucine rich repeat containing 4B)
- ICA1L (islet cell autoantigen 1 like)
- MKRN2 (makorin ring finger protein 2)
- PAXBP1 (PAX3 and PAX7 binding protein 1)
- CADM2 (cell adhesion molecule 2)
- GAS2 (growth arrest specific 2)
- NMI (N-myc and STAT interactor)
- RAB7A (RAB7A, member RAS oncogene family)
- EFHD1 (EF-hand domain family member D1)
- PER1 (period circadian regulator 1)
- ZNF487 (zinc finger protein 487)
- FEZF1 (FEZ family zinc finger 1)
- ZNF543 (zinc finger protein 543)
- ZNF385A (zinc finger protein 385A)
- VWA5A (von Willebrand factor A domain containing 5A)
- NEGR1 (neuronal growth regulator 1)
- DCTN2 (dynactin subunit 2)
- SMARCD1 (SWI/SNF related BAF chromatin remodeling complex subunit D1)
- H2AZ1 (H2A.Z variant histone 1)
- NFASC (neurofascin)
- PLEKHG6 (pleckstrin homology and RhoGEF domain containing G6)
- POLR2E (RNA polymerase II, I and III subunit E)
- SLIT2 (slit guidance ligand 2)
- LRRCC1 (leucine rich repeat and coiled-coil centrosomal protein 1)
- DPY19L4 (dpy-19 like 4)
- RBPMS2 (RNA binding protein, mRNA processing factor 2)
- SNAP47 (synaptosome associated protein 47)
- CCT4 (chaperonin containing TCP1 subunit 4)
- NUF2 (NUF2 component of NDC80 kinetochore complex)
- UBE2V2 (ubiquitin conjugating enzyme E2 V2)
- TSPAN6 (tetraspanin 6)
- SREBF1 (sterol regulatory element binding transcription factor 1)
- TRUB2 (TruB pseudouridine synthase family member 2)
- TINF2 (TERF1 interacting nuclear factor 2)
- MRPL52 (mitochondrial ribosomal protein L52)
- PCDHB3 (protocadherin beta 3)
- CNBD2 (cyclic nucleotide binding domain containing 2)
- RBM45 (RNA binding motif protein 45)
- RNF32 (ring finger protein 32)
- PLCD1 (phospholipase C delta 1)
- ART5 (ADP-ribosyltransferase 5)
- ZNF320 (zinc finger protein 320)
- NLGN1 (neuroligin 1)
- FAM135A (family with sequence similarity 135 member A)
- CTTNBP2NL (CTTNBP2 N-terminal like)
- APEX2 (apurinic/apyrimidinic endodeoxyribonuclease 2)
- FHL3 (four and a half LIM domains 3)
- PPP1R35 (protein phosphatase 1 regulatory subunit 35)
- DDX55 (DEAD-box helicase 55)
- PDPN (podoplanin)
- ZNF79 (zinc finger protein 79)
- CCDC167 (coiled-coil domain containing 167)
- CHKB (choline kinase beta)
- HSPE1 (heat shock protein family E (Hsp10) member 1)
- BPNT1 (3'(2'), 5'-bisphosphate nucleotidase 1)
- HSD11B1L (hydroxysteroid 11-beta dehydrogenase 1 like)
- DCHS1 (dachsous cadherin-related 1)
- RILPL2 (Rab interacting lysosomal protein like 2)
- RGS2 (regulator of G protein signaling 2)
- INA (internexin neuronal intermediate filament protein alpha)
- CTCFL (CCCTC-binding factor like)
- CREB5 (cAMP responsive element binding protein 5)
- TAPBPL (TAP binding protein like)
- ZNF175 (zinc finger protein 175)
- PDS5B (PDS5 cohesin associated factor B)
- H2AC20 (H2A clustered histone 20)
